Nr2f1as experiment 209
Mus musculus, LncRNA2Target, expression changes after lncRNA knockdown or overexpression

Genes that go up (53):
- Mir181d (microRNA 181d)
- Gm12976 (predicted gene 12976)
- Bace2 (beta-site APP-cleaving enzyme 2)
- Grem2 (gremlin 2, DAN family BMP antagonist)
- Or10h28 (olfactory receptor family 10 subfamily H member 28)
- Msl2 (MSL complex subunit 2)
- Cyp2d26 (cytochrome P450, family 2, subfamily d, polypeptide 26)
- Nrl (neural retina leucine zipper gene)
- Sh2b2 (SH2B adaptor protein 2)
- E130215H24Rik (RIKEN cDNA E130215H24 gene)
- 6720483E21Rik (RIKEN cDNA 6720483E21 gene)
- Fimp1 (fertilization influencing membrane protein 1)
- Gm7936 (predicted pseudogene 7936)
- Ptpn1 (protein tyrosine phosphatase, non-receptor type 1)
- Dmkn (dermokine)
- Ly6m (lymphocyte antigen 6 family member M)
- Fut7 (fucosyltransferase 7)
- LOC665755 (PRAME family member 8-like)
- Abcb5 (ATP-binding cassette, sub-family B member 5)
- Ppp1r17 (protein phosphatase 1, regulatory subunit 17)
- Sstr3 (somatostatin receptor 3)
- 4930465K10Rik (RIKEN cDNA 4930465K10 gene)
- Mettl1 (methyltransferase 1, tRNA methylguanosine)
- Gtf2a1l (general transcription factor IIA, 1-like)
- Pakap (paralemmin A kinase anchor protein)
- BC147527
- Usp17le (ubiquitin specific peptidase 17-like E)
- Gm12987 (predicted gene 12987)
- Ms4a7 (membrane-spanning 4-domains, subfamily A, member 7)
- Eif4e1b (eukaryotic translation initiation factor 4E family member 1B)
- Gm38979 (predicted gene, 38979)
- 4930477O15Rik (RIKEN cDNA 4930477O15 gene)
- 1700020G03Rik (RIKEN cDNA 1700020G03 gene)
- Ccdc185 (coiled-coil domain containing 185)
- Fas (Fas cell surface death receptor)
- Gm26520 (predicted gene, 26520)
- Sft2d1rt (SFT2 domain containing 1, retrotransposed)
- Gm26853 (predicted gene, 26853)
- Agt (angiotensinogen)
- Gm13423 (predicted gene 13423)
- Btnl12 (butyrophilin-like 12)
- Gm28321 (predicted gene 28321)
- 1700039E22Rik (RIKEN cDNA 1700039E22 gene)
- Gm13238 (predicted gene 13238)
- Mroh5 (maestro heat-like repeat family member 5)
- Cxcr5 (C-X-C motif chemokine receptor 5)
- Hnrnpab (heterogeneous nuclear ribonucleoprotein A/B)
- Gm33682 (predicted gene, 33682)
- Adamtsl2 (ADAMTS-like 2)
- Polr2k-ps (polymerase (RNA) II (DNA directed) polypeptide K, pseudogene)
- Hoxb3 (homeobox B3)
- Myh4 (myosin, heavy polypeptide 4, skeletal muscle)
- 4930506A18Rik (RIKEN cDNA 4930506A18 gene)

Genes that go down (81):
- Ralyl (RALY RNA binding protein-like)
- Rgp1 (RAB6A GEF compex partner 1)
- Pramel17 (PRAME like 17)
- Diras2 (DIRAS family, GTP-binding RAS-like 2)
- 4930535I16Rik (RIKEN cDNA 4930535I16 gene)
- 1700066B17Rik (RIKEN cDNA 1700066B17 gene)
- 1810063I02Rik (RIKEN cDNA 1810063I02 gene)
- Hcar1 (hydrocarboxylic acid receptor 1)
- Gfi1b (growth factor independent 1B)
- Arx (aristaless related homeobox)
- Rubcnl (RUN and cysteine rich domain containing beclin 1 interacting protein like)
- Zfp708 (zinc finger protein 708)
- Gm13954 (predicted gene 13954)
- Pwwp4b (PWWP domain containing 4B)
- Ucp3 (uncoupling protein 3 (mitochondrial, proton carrier))
- 4732490B19Rik (RIKEN cDNA 4732490B19 gene)
- Usp28 (ubiquitin specific peptidase 28)
- 1700026J14Rik (RIKEN cDNA 1700026J14 gene)
- Slc9a2 (solute carrier family 9 (sodium/hydrogen exchanger), member 2)
- Il27ra (interleukin 27 receptor, alpha)
- Gm34788 (predicted gene, 34788)
- Ptpn22 (protein tyrosine phosphatase, non-receptor type 22 (lymphoid))
- Gm30363 (predicted gene, 30363)
- Krt90 (keratin 90)
- AW046200 (expressed sequence AW046200)
- Gm6430 (predicted gene 6430)
- Xlr3c (X-linked lymphocyte-regulated 3C)
- Or4a77 (olfactory receptor family 4 subfamily A member 77)
- Gm26633 (predicted gene, 26633)
- Gstt4 (glutathione S-transferase, theta 4)
- Timcc-ps2 (TIM double twin CX3C motif chaperone, pseudogene 2)
- Gm13991 (predicted gene 13991)
- Rpl21-ps13 (ribosomal protein L21-ps13)
- Pcdhb10 (protocadherin beta 10)
- Gm5915 (predicted pseudogene 5915)
- Slc27a5 (solute carrier family 27 (fatty acid transporter), member 5)
- Gm16863 (predicted gene, 16863)
- E230020D15Rik (RIKEN cDNA E230020D15 gene)
- Gm19680 (predicted gene, 19680)
- A930030B08Rik (RIKEN cDNA A930030B08 gene)
- Slc60a2-ps1 (solute carrier family 60 member 2, pseudogene 1)
- Ncr3-ps (natural cytotoxicity triggering receptor 3, pseudogene)
- Gm8652 (predicted gene 8652)
- Nwd2 (NACHT and WD repeat domain containing 2)
- Gm38058 (predicted gene, 38058)
- Fer1l6 (fer-1 like family member 6)
- Gm7495 (predicted gene 7495)
- Gm7488 (predicted gene 7488)
- Gm4875 (predicted gene 4875)
- Fthl17f (ferritin, heavy polypeptide-like 17, member F)
- Gm9748 (predicted gene 9748)
- Gm6161 (predicted gene 6161)
- Bst1 (bone marrow stromal cell antigen 1)
- Ssxb16 (SSX member B16)
- Otud5 (OTU domain containing 5)
- Cmtm4 (CKLF-like MARVEL transmembrane domain containing 4)
- Pwwp4d (PWWP domain containing 4D)
- Gm11725 (predicted gene 11725)
- Carinh (colitis associated IRF1 antisense regulator of intestinal homeostasis)
- Treml4 (triggering receptor expressed on myeloid cells-like 4)
- Zfp976 (zinc finger protein 976)
- E530001F21Rik (RIKEN cDNA E530001F21 gene)
- Psg17 (pregnancy specific beta-1-glycoprotein 17)
- Tnfsf13os (tumor necrosis factor (ligand) superfamily, member 13, opposite strand)
- 5430402O13Rik (RIKEN cDNA 5430402O13 gene)
- Fut2 (fucosyltransferase 2)
- Muc20 (mucin 20)
- Slc4a9 (solute carrier family 4, sodium bicarbonate cotransporter, member 9)
- Mir453 (microRNA 453)
- Gm7451 (predicted gene 7451)
- Tle7 (TLE family member 7)
- A730090N16Rik (RIKEN cDNA A730090N16 gene)
- Vmn1r14 (vomeronasal 1 receptor 14)
- Gm14176 (predicted gene 14176)
- D930032P07Rik (RIKEN cDNA D930032P07 gene)
- Ampd1 (adenosine monophosphate deaminase 1)
- Gm34322 (predicted gene, 34322)
- Dpy19l2 (dpy-19 like 2)
- Strc (stereocilin)
- Gm16276 (predicted gene 16276)
- C730034F03Rik (RIKEN cDNA C730034F03 gene)
